Gene list: CPC012 NPC 24H-st056792-10.0
Species: Homo sapiens
Database: Enrichr library LINCS L1000 Chem Pert
Set type: genes differentially expressed after treatment with a drug or compound
Resource: https://clue.io/

Up-regulated or higher (50):
SOX11 IL6ST ZNF821 NR0B2 ZSCAN32 NR2E3 LMX1B KPNB1 KLHL27 PKLR KCNK5 ODR4 SPICE1 ITPR2 WSB2 ENOPH1 PLA2G2E ABCA6 IMPG1 IRS4 TDRD3 CAST ARF6 EPHX2 MPZL1
ZNF365 NR0B1 ABCA5 KCNMA1 RBMS1 CDKN1B RIMS2 CEP97 EI24 SIGLEC8 PTK2B IL12A RRS1 LEPR DPF2 TFCP2 ARHGAP12 ZNF83 PPP2R3B RBKS PLXNA1 P4HA2 OLFML2B IPPK WNT7A

Down-regulated or lower (65):
ACAP1, ADCY9, AKT1, ALDH7A1, AMIGO2, ANXA11, APRT, ARHGAP25, ARTN, ASPH, BCLAF1, BECN1, BEND5, BIRC2, BTK, CACNB1, CACYBP, CALM1, CALM3, CAPNS1, CAPRIN1, CASP2, CCDC81, CCND3, CDC14B,
CDKN2D, CENPS, CEP57, CHD8, COASY, CRB1, CXCR4, DCTN3, DCUN1D4, DLGAP1, DNASE2, EED, EID1, ERG, ETF1, EXTL1, FAM114A2, FDPS, FOS, GABRG2, GAPDH, GNAS, HFE, HMGCS1, IQGAP1,
KHDC4, LRRC41, LSR, NALF2, NAXD, PPIL2, PRKACA, RALA, REX1BD, RRN3, RUVBL1, SLC25A16, STAT5B, TANC2, YME1L1
